Gene set: GSE135030 3 V 10 FLUDARABINE HUMAN
Species: Homo sapiens
Database: Enrichr library RummaGEO DrugPerturbations 2025
Study: GSE135030
Set type: genes differentially expressed after treatment with a drug or compound
Resource: https://rummageo.com/

Up-regulated or higher (989):
ABCA12, ABCA6, ABCA7, ABCC9, ABCE1, ABHD3, ABLIM1, ABR, ACADM, ACADVL, ACBD7, ACOD1, ACOXL, ACSL5, ACVR1, ADA2, ADARB2, ADAT1, ADGRD1, ADGRG5, ADGRG6, ADGRL2, AFAP1L2, AFDN, AGPAT4,
AGPAT5, AIM2, AJAP1, AK1, AKIRIN1, AKNA, AKT3, ALG8, ALOX5, ALPK2, AMPD3, ANAPC5, ANAPC7, ANK1, ANK3, ANKFY1, ANKRD13C, ANKRD22, ANKRD26, ANKRD44, ANO2, ANO5, ANOS1, ANXA1, ANXA4,
AP1G2, AP4B1, AP5M1, APBB2, APOL6, AREG, ARHGAP20, ARHGAP23, ARHGAP26, ARHGAP27, ARHGEF6, ARL17B, ARNT2, ARPC2, ASCC3, ASPA, ATOX1, ATP10D, ATP13A1, ATP9A, ATPSCKMT, ATRX, ATXN1, ATXN7L1, BACE2,
BASP1, BCAS1, BCAT1, BCL11B, BCL2L11, BCLAF1, BEND5, BIN3, BLCAP, BLK, BMP2, BMP2K, BMP5, BRCA2, BRMS1L, BTN2A2, BZW1, C14orf132, C2CD3, C3orf62, C5AR1, CACNA1E, CACNB2, CADPS2, CALM1,
CARD6, CASP2, CASZ1, CCAR2, CCDC141, CCDC169-SOHLH2, CCDC6, CCDC88B, CCND2, CCR6, CCR8, CCSAP, CCSER1, CCZ1B, CD19, CD28, CD6, CD84, CD9, CD93, CDC16, CDC42BPA, CDC42BPB, CDH11, CDH18,
CDH2, CDK14, CDK5R1, CDK6, CEMIP2, CEPT1, CFLAR, CHEK2, CHST15, CHUK, CIITA, CIRBP, CLASP1, CLDN14, CLEC17A, CLIC6, CLNK, CLSPN, CMBL, CMTM6, CNKSR2, CNNM1, CNTLN, CNTNAP1, COL19A1,
COL4A4, COL5A3, COL8A1, CPA4, CPM, CPNE5, CPT1A, CREB3L1, CRISP3, CRMP1, CROT, CSMD1, CSRNP3, CTBP2, CTNND2, CTNS, CTSH, CTSZ, CX3CL1, CXCL10, CXCL13, CXCL14, CXCR3, CXCR4, CYBB,
CYBRD1, CYCS, CYP1B1, CYP2J2, CYP2S1, CYP4F3, CYTH4, DAPP1, DCAF13, DCAF4L2, DCPH1, DDI2, DDX1, DDX20, DDX27, DDX39A, DDX46, DDX5, DDX52, DDX60, DEF8, DENND4A, DENND5A, DEPDC5, DGCR8,
DGKB, DGKD, DGKQ, DHCR24, DHDDS, DHX34, DHX9, DIDO1, DLC1, DMD, DMRTA1, DNAH17, DNAH9, DNAJA1, DNAJC10, DNAJC11, DNAJC16, DNMT1, DOCK10, DOCK11, DOCK2, DOCK5, DOCK8, DOCK9, DPY19L1,
DSC3, DSE, DSG2, DSG3, DSG4, DTX1, DUSP22, DZIP1, EFNA5, EFNB2, EFR3A, EGLN3, EGR3, EHHADH, EIF2AK2, EIF5, EIF5B, ELAVL4, ELL2, EMC1, EML1, EMX1, ENTPD1, ENTPD2, ENTPD4,
EOGT, EPB41L3, EPS8, EPSTI1, ERC1, ERICH3, ERICH5, ERVK3-1, ESAM, ETFDH, ETNK1, EVC, EVI2A, EWSR1, EXOC2, EXOC3, EYA4, F13A1, F2RL1, FAM13B, FAM174B, FAM76B, FARP1, FARP2, FARSB,
FAT2, FAT4, FBXL18, FERMT1, FERRY3, FGD6, FHAD1, FHIP1A, FKBP15, FMNL3, FN1, FOXA2, FOXE1, FOXO1, FOXRED1, FREM1, FRK, FSD1L, FSTL3, FSTL5, FUBP1, FUS, FXYD2, G3BP1, GABRA5,
GABRB2, GABRQ, GAK, GALNT1, GALNT14, GAS7, GATA4, GBA3, GBP1, GCNT1, GHRL, GIMAP4, GIMAP6, GIT2, GLCCI1, GLIS3, GLS2, GLYR1, GMEB1, GNAQ, GNG11, GNL3L, GOLM1, GPC4, GPNMB,
GPR15, GPR18, GPR180, GPS2, GPX3, GRAMD2B, GRIK4, GRIN2A, GSTT1, GTF2H1, GUCY1A1, GUCY1B1, H2BC26, HACD4, HAT1, HCAR2, HCK, HCN4, HDAC1, HDAC9, HEATR1, HECTD4, HECW2, HELLS, HERC2,
HLA-DMB, HMGN3, HNRNPM, HPGD, HRNR, HS3ST3B1, HSH2D, HSPA12A, HSPA8, HSPH1, HYLS1, IARS1, ICA1, ICMT, ICOS, IDH1, IFI27, IFI6, IFIH1, IFIT1, IFIT3, IFNAR1, IGF1, IGF2BP3, IGFBP3,
IKBKE, IKZF1, IKZF3, IL10RA, IL13RA1, IL17RB, IL18BP, IL18R1, IL1B, IL1R1, INKA2, INPP5D, INSIG1, INTS3, INTS8, IPCEF1, IRF6, IRF9, ISX, ITGA5, ITGB3, ITM2B, ITPA, IVL, JAG1,
JAK2, JAK3, JAKMIP2, JAZF1, KAZN, KBTBD8, KCNA1, KCNJ2, KCTD12, KDELR2, KDM1B, KDM4A, KIAA0513, KIAA1217, KIAA1549L, KIAA1671, KIF26B, KIF5C, KIFBP, KITLG, KLHL3, KRT16, KRT5, KSR1, KYNU,
L3MBTL2, L3MBTL4, LACC1, LAMA1, LAMP1, LANCL3, LARP4, LARS1, LCT, LDHD, LEF1, LHFPL6, LHX2, LILRA5, LIMA1, LINGO2, LOXL3, LPCAT1, LRCH3, LRIG3, LRP12, LRWD1, LYRM7, LYSMD2, LYST,
LZTS1, MACROH2A1, MALT1, MAN2B2, MAP3K20, MAP3K5, MAPK10, MAPK4, MARK1, MAST4, MAT2A, MAX, MBTPS1, MCAM, MCM3, MCOLN2, MCPH1, MDM2, MDN1, MED12L, MED13L, MED17, MEOX1, MEST, METTL2B,
MICAL1, MICU2, MLC1, MLKL, MMACHC, MMP16, MMRN1, MNDA, MNX1, MOXD1, MPC1, MREG, MRTFB, MS4A1, MSL3B, MSRB3, MTARC2, MTCH2, MTERF4, MTG1, MTMR9, MTOR, MTUS1, MUC15, MUC16,
MX1, MX2, MYB, MYD88, MYEOV, MYO10, MYO16, MYO18B, MYO1D, MYOCD, MYOF, NAA11, NAA40, NAALADL2, NAE1, NBEAL2, NBPF19, NCBP1, NCKAP1, NCOA7, NDFIP1, NDST4, NDUFA12, NECTIN4, NEDD1,
NEDD4L, NEO1, NFATC2, NFIB, NFKB2, NFRKB, NHSL1, NHSL2, NIM1K, NIN, NKAIN2, NLGN4X, NLRP2, NLRP3, NMI, NOC3L, NOL4L, NOL9, NOM1, NOP58, NOTCH1, NOTCH2, NOTCH2NLB, NPDC1, NPL,
NPNT, NQO1, NR2F2, NRG2, NRP1, NRXN3, NSUN2, NT5C3A, NT5E, NTRK2, OAS1, OAS2, OCA2, OCIAD1, OLAH, OR2I1, OR2T10, OR2T2, ORMDL2, OSGEP, OTUD6B, P2RY1, P3H2, PABPC4L, PACSIN1,
PAG1, PANK3, PAPOLA, PARM1, PARN, PARP10, PARP12, PARP14, PARP4, PARP9, PBRM1, PCBP3, PCDHA6, PCDHB11, PCDHGA10, PCDHGB5, PCDHGC3, PCF11, PCM1, PCNA, PCNT, PCNX2, PCSK7, PDE10A, PDE1C,
PDE4B, PDE4DIP, PDGFC, PDGFRA, PDPK1, PEA15, PEG10, PER3, PGLYRP4, PIGW, PIK3CG, PIK3R1, PINX1, PIP5K1B, PKHD1L1, PLEK, PLEKHG1, PLEKHG2, PLIN2, PLXNC1, PMPCB, PNPT1, POGLUT1, POLR3B, POLR3H,
POP5, POU3F1, POU4F1, PPAN-P2RY11, PPFIBP1, PPHLN1, PPIL2, PPP2R2C, PPWD1, PRAG1, PRDM1, PRDM2, PRDM8, PREPL, PRICKLE2, PRKAG2, PRKD3, PRXL2C, PSAT1, PSD3, PSMA3, PSME2, PSPH, PTCH1, PTGER4,
PTGS2, PTHLH, PTK2, PTPN13, PTPRD, PTPRE, PTPRG, PTPRK, PTPRM, PXDNL, PYHIN1, QRSL1, RAB29, RAB4A, RABIF, RAD51D, RADX, RALGAPA2, RANBP2, RASAL2, RASAL3, RASGRP1, RASGRP3, RB1, RBBP9,
RBM28, RBM47, RBMS3, RCAN1, RCBTB2, REXO2, RFX5, RGPD6, RGS16, RGS2, RGS20, RIGI, RIMBP2, RIMS2, RIPK4, RNF121, RNF213, RNFT1, ROBO1, RORA, RORB, RPAP3, RPL7L1, RPSA2, RRP36,
RSU1, RTL5, RUBCN, SAFB2, SAMD5, SAMD9, SAMD9L, SAMHD1, SCLY, SCN3A, SCO2, SDR42E1, SEC14L3, SELENOP, SEMA3D, SEMA3E, SEMA5A, SEMA6A, SEPTIN2, SERPINA4, SERPINA9, SERPINB1, SERPINB2, SESN3, SETX,
SFMBT2, SFPQ, SFRP2, SFT2D1, SGMS1, SGMS2, SGPP2, SH3PXD2A, SHANK2, SHC3, SHTN1, SIX3, SLAMF8, SLC12A6, SLC12A7, SLC12A9, SLC16A7, SLC20A1, SLC2A9, SLC30A6, SLC35F3, SLC38A3, SLC39A11, SLC43A2, SLC45A3,
SLC46A3, SLC4A2, SLC5A6, SLC6A4, SLC7A2, SLC7A6, SLC9A2, SLC9A7, SLC9A9, SLF2, SLFN12, SLFN5, SLIT3, SLITRK1, SLTM, SMAD1, SMARCA2, SMC6, SMG5, SMIM14, SMIM22, SMPDL3A, SNF8, SNRPD3, SNX11,
SNX19, SNX7, SNX9, SOCS2, SOX13, SOX5, SOX9, SP100, SPARC, SPART, SPATA18, SPCS2, SPECC1, SPOCK1, SPOCK2, SPRY4, SRRT, SRSF1, SRSF2, SRSF6, SSTR2, SSX1, ST3GAL6, STAP1, STAP2,
STAT1, STK11IP, STK17A, STK36, STK38, STK39, STK4, STRA6, STX7, STXBP1, SUSD6, SVIL, SYNE1, SYTL2, TACC1, TAF2, TAF6L, TANC1, TANK, TAPBPL, TBC1D2B, TBC1D30, TBC1D8B, TBCK, TCF7,
TCHP, TCIRG1, TCTA, TEAD1, TENM2, TENT5A, TEP1, TEX9, TFF2, TFPI2, TGFBRAP1, THADA, THEM4, THEMIS, THEMIS2, THSD7B, TIAM1, TIGAR, TIRAP, TMC6, TMC8, TMEM138, TMEM154, TMEM165, TMEM200A,
TMEM244, TMEM273, TMEM50A, TMOD2, TNFAIP3, TNFRSF10B, TNFRSF11A, TNFRSF11B, TNFRSF19, TNFRSF21, TNFSF13B, TNFSF14, TNNC1, TNNI1, TOGARAM1, TP53BP1, TP53BP2, TPBG, TPCN1, TPMT, TPO, TPP2, TPRG1, TRA2A, TRAF3,
TRAF3IP3, TRAK2, TRAM2, TRANK1, TRAPPC10, TREM1, TRERF1, TRIM14, TRIM2, TRIM22, TRIM25, TRIM35, TRIM55, TRIM61, TRPC1, TRPM7, TRPV6, TRRAP, TSC2, TSC22D1, TSLIG3A, TSPYL4, TSPYL5, TTC39C, TTF2,
TTPAL, TTR, TUG1, TUT7, TXLNA, TYK2, UBA3, UBD, UBE4A, UBLCP1, UEVLD, UGGT1, UGGT2, UGT2B17, UNC13B, UNC13C, USP15, USP18, USP21, USP40, USP48, USP8, UTP20, VANGL1, VCAM1,
VCAN, VCL, VMA12, VPS13D, VPS36, VPS37A, VPS39, VPS45, VPS4B, VRK2, WASHC2A, WASHC3, WDFY3, WDFY4, WDR77, WFDC2, WIPF1, WWC3, XAF1, XIRP1, XK, XRRA1, YBX3, YTHDC2, YWHAB,
ZBTB10, ZBTB24, ZC3H12C, ZC3H12D, ZC3H14, ZDHHC21, ZDHHC6, ZFHX2, ZFHX4, ZFP28, ZFP69, ZFYVE26, ZIM3, ZMIZ2, ZMPSTE24, ZNF10, ZNF117, ZNF185, ZNF274, ZNF382, ZNF462, ZNF480, ZNF540, ZNF544, ZNF549,
ZNF555, ZNF608, ZNF611, ZNF638, ZNF780B, ZNF786, ZNF804A, ZNF81, ZNF827, ZNF831, ZNF844, ZSCAN23, ZSWIM6, ZYG11A

Down-regulated or lower (1753):
AACS, ABCB7, ABHD10, ABHD14B, ABHD17B, ABHD6, ABHD8, ABTB1, ABTB2, ACAD11, ACAP2, ACBD3, ACBD4, ACCSL, ACP3, ACSF2, ACSL4, ACVR2B, ADAM23, ADCY6, ADD3, ADGRL1, ADPRH, ADRB1, AFF1,
AFF4, AFTPH, AGAP3, AGBL1, AGBL5, AGO2, AGPAT2, AGRN, AHCYL1, AHR, AICDA, AIG1, AJUBA, AK3, AK4, AKR1C1, AKR1C2, ALCAM, ALDH1L1, ALDH2, ALDH6A1, ALKBH5, AMFR, AMOTL1, ANGPTL6,
ANKRD28, ANKRD37, ANKRD50, ANKS6, ANLN, ANO10, ANO3, ANP32B, ANP32E, AP1S2, AP3S1, APH1B, APOBEC3G, APOL1, APP, APPL1, ARF1, ARF4, ARHGAP11A, ARHGAP18, ARHGAP24, ARHGAP44, ARHGAP6, ARHGAP9, ARHGEF10L,
ARHGEF17, ARHGEF25, ARHGEF28, ARHGEF5, ARHGEF9, ARID5B, ARL5B, ARMCX2, ARMCX3, ARPP19, ARSK, ASB2, ASMTL, ASPM, ATAD1, ATF3, ATF4, ATF5, ATF7IP, ATG3, ATP11A, ATP11B, ATP13A3, ATP1B1, ATP2B4,
ATP2C1, ATP5MC2, ATP8B2, ATXN10, ATXN2L, AURKA, AURKB, AXIN2, AZIN1, AZIN2, B3GNT2, B3GNT7, B4GALNT1, B4GALT4, B4GALT5, B4GAT1, B9D1, BACE1, BAG3, BAZ2A, BBOX1, BBX, BCAR1, BCHE, BCKDHA,
BCKDK, BCL2, BCL2A1, BCL9, BEX3, BEX4, BHLHE40, BIN1, BIRC5, BLOC1S1, BLTP3B, BMF, BMP8B, BMPR1A, BNIP3, BNIP3L, BPNT2, BRAF, BRD1, BRF2, BRIP1, BRSK1, BTG1, BTG3, BTLA,
BTN3A1, BTN3A3, BUB1B-PAK6, C14orf93, C16orf86, C1D, C1orf198, C1orf54, C20orf204, C21orf91, C2CD2L, C8orf33, C8orf88, CACNB3, CACNB4, CADM4, CALCOCO1, CALCRL, CALU, CAMK1D, CAMK4, CAMLG, CAMSAP1, CAMSAP3, CAND2,
CASTOR2, CBFA2T3, CBX2, CBX3, CBX7, CCDC152, CCDC50, CCDC74A, CCDC74B, CCDC9, CCHCR1, CCL19, CCL3, CCL3L1, CCL4L2, CCNA2, CCNB1, CCNB1IP1, CCNB2, CCND1, CCNG1, CCNG2, CCNI, CCNI2, CCNT1,
CCNY, CCPG1, CCT4, CD151, CD163L1, CD200R1, CD226, CD27, CD274, CD300C, CD48, CD55, CD63, CD69, CD70, CD79B, CD80, CD83, CDC25B, CDC42EP3, CDC42SE1, CDCA2, CDCA5, CDCA7L, CDCA8,
CDH10, CDIP1, CDK1, CDK16, CDK19, CDK2, CDKL5, CDKN1B, CDKN2D, CDKN3, CDR2, CDT1, CDYL, CEACAM21, CELSR2, CELSR3, CENPA, CENPE, CENPF, CENPH, CENPM, CEP20, CEP57, CEP70, CERCAM,
CERS6, CERT1, CES3, CES5A, CFAP91, CFH, CFP, CGB2, CHCHD6, CHL1, CHLSN, CHML, CHPT1, CHRM4, CHRNB1, CHST6, CIB1, CIBAR1, CIMAP1B, CKAP2L, CKAP4, CKB, CKS1B, CLIC4, CLMN,
CMTM3, CNBP, CNIH1, CNN3, CNNM2, CNOT6L, CNPY2, COCH, COG6, COL5A1, COL7A1, COLGALT1, COMMD3-BMI1, COPB2, COPG1, COPS2, COPZ1, COX7A2L, CPNE2, CPXM1, CR1L, CRAT, CREB3L2, CREB3L4, CREBRF,
CREG1, CRIM1, CRIP3, CRTAC1, CRTC3, CRYL1, CRYM, CS, CSDE1, CSGALNACT2, CSNK1A1, CSNK1G3, CSNK2A2, CSRNP1, CTBS, CTDSP2, CTIF, CTNNAL1, CTNND1, CTSF, CUL1, CUX1, CXCR5, CXorf38, CXXC5,
CYB561, CYB5R2, CYFIP1, CYP11A1, CYP4F2, CYRIA, CYSTM1, CYTH3, CYTIP, DAAM1, DACT1, DAD1, DAND5, DAPK1, DARS1, DBN1, DCBLD1, DCTN2, DCTN4, DCUN1D1, DDAH1, DDIT3, DDIT4, DDO, DDR1,
DDX3X, DDX50, DEAF1, DEDD2, DENND11, DENND1A, DENND1B, DENND2D, DENND6B, DEPDC1, DEPDC1B, DERL3, DGKH, DGKI, DHDDS, DHRSX, DHTKD1, DIPK1B, DIPK2A, DLGAP5, DMKN, DNAAF9, DNAJB2, DNAJB4, DNAJB5,
DNAJB9, DNAJC1, DNAJC14, DNAJC25-GNG10, DNASE1L3, DNMBP, DOCK6, DOK3, DOT1L, DPH1, DPP4, DPYD, DPYSL2, DRAM2, DSTN, DSTYK, DTL, DTX3, DUSP16, DUSP2, DUSP5, DVL1, DVL3, DYM, DYRK1A,
EBF1, EBPL, ECE1, ECHDC3, ECT2, EDEM1, EDEM3, EDIL3, EDN1, EDNRB, EEF2K, EEIG1, EEIG2, EGFL6, EGLN1, EHBP1, EID1, EIF1, EIF1AX, EIF1B, EIF2A, EIF2AK3, EIF2D, EIF2S3, EIF3E,
EIF3F, EIF3H, EIF4A2, EIF4H, ELAVL2, ELF3, ELOA, ELOVL5, EMB, EMC9, ENO2, ENPP4, ENPP7, ENTREP3, EOMES, EPAS1, EPB41, EPB41L1, EPB41L2, EPB41L5, EPHA3, EPN2, ERAP2, ERBB2, ERCC5,
ERMP1, ERO1A, ERP44, ESPL1, ESRRB, ESYT2, ETV3, ETV5, EVC2, EVI5, EXPH5, EXT2, F12, FAM107B, FAM110A, FAM114A1, FAM117B, FAM131A, FAM133A, FAM162A, FAM169A, FAM171B, FAM174A, FAM3C, FAM8A1,
FAM9C, FBN1, FBXL20, FBXL3, FBXL4, FBXO2, FBXO32, FBXO34, FBXO41, FBXO45, FBXO8, FBXW8, FCER2, FCGRT, FCHO2, FCRLA, FEM1C, FERMT2, FES, FGD1, FGFRL1, FHIP2A, FKBP10, FKBP5, FKBP9,
FLRT3, FMNL3, FNDC3B, FNIP1, FNIP2, FOXA3, FOXJ2, FOXM1, FOXO3, FOXO3B, FOXO4, FOXO6, FOXP2, FRMD6, FRY, FUCA1, FUOM, FURIN, FXR1, FYB2, FYCO1, FYN, FZD2, FZD5, FZD9,
GAA, GAB2, GABARAPL2, GAD1, GADD45B, GAGE12F, GALK1, GALNT2, GAS2L3, GATAD1, GATM, GBE1, GBP2, GBP6, GCHFR, GCSAM, GDF11, GDF15, GDI2, GDNF, GDPD5, GFER, GFI1, GGA1, GGT1,
GGT7, GID4, GINM1, GIT1, GLG1, GLIS2, GLO1, GLRX, GLUL, GM2A, GMNN, GMPS, GNA15, GNG10, GNGT2, GNL1, GOLGB1, GPD2, GPR153, GPR157, GPR183, GPRASP2, GPRC5C, GPSM1, GPSM2,
GPX7, GRAMD4, GRID1, GRIN2D, GRK5, GSAP, GSE1, GSK3B, GSTA4, GSTM3, GTF2A1, GTF2IRD1, GTPBP1, GTSE1, GYPC, GYPE, H1-10, H1-2, H1-3, H1-4, H1-5, H2AB1, H2AC11, H2AC14, H2AC21,
H2AC4, H2AZ1, H2BC11, H2BC13, H2BC14, H2BC15, H2BC4, H3-3B, H3C7, H4C15, HADH, HAUS4, HBE1, HBG2, HBP1, HDAC11, HDAC5, HDGFL1, HDGFL3, HDIP1, HEBP2, HECA, HELZ, HERPUD1, HIC1,
HID1, HILPDA, HIP1, HIP1R, HIRIP3, HIVEP2, HJURP, HLA-DRB3, HLA-E, HMCES, HMGA1, HMGB1, HMGB2, HMGXB4, HMMR, HNRNPA0, HNRNPA1, HNRNPC, HNRNPLL, HOMER2, HOMER3, HOOK2, HOOK3, HOXB7, HPCAL1,
HPS3, HS1BP3, HS2ST1, HS6ST1, HSD17B11, HSPA13, HSPA1B, HTR1F, IARS2, ICAM5, ID2, IDH2, IFITM1, IFNGR1, IFNGR2, IFT140, IFT22, IGBP1, IGFBP4, IGSF21, IGSF3, IKZF2, IKZF5, IL10RB, IL15RA,
IL17B, IL1A, IL7, INAFM2, INAVA, INCENP, INF2, ING1, ING3, ING4, INHBE, INPP5F, INSR, IQGAP3, IRAG2, IRF5, IRX5, ISOC1, ITGAL, ITGAV, ITGB1, ITGB4, ITGB5, ITM2A, ITPK1,
ITPR3, ITPRIPL2, IVNS1ABP, JADE1, JAG2, JAM2, JARID2, JCHAIN, JMJD1C, JMY, JPH4, JUN, JUP, KANK2, KAT2B, KATNAL1, KBTBD2, KCMF1, KCND2, KCNH2, KCNIP2, KCNJ3, KCNK1, KCNK9, KCNMB3,
KCNN1, KCNQ5, KCTD15, KDELR1, KDELR2, KDM3A, KDM4B, KDM5B, KDM5C, KDM6A, KIAA0930, KIAA1191, KIAA1549, KIAA1958, KIF11, KIF14, KIF15, KIF18A, KIF18B, KIF20A, KIF21A, KIF21B, KIF22, KIF23, KIF2A,
KIF2C, KIF3A, KIF3C, KIF5A, KIF5B, KIFAP3, KIFC1, KL, KLF11, KLF13, KLF6, KLF9, KLHDC2, KLHL11, KLHL15, KLHL2, KLHL21, KLHL23, KLHL24, KLHL25, KLHL28, KLHL29, KLHL36, KLHL6, KLHL8,
KLK1, KNL1, KPNA4, KRABD3, KREMEN2, KRT18, KRT8, KRTAP17-1, KRTAP29-1, KYAT3, L3MBTL3, LAG3, LAMC1, LAPTM4A, LARGE1, LARP1B, LARP6, LCA5, LDAF1, LDHA, LDLRAD4, LEPROT, LETMD1, LGALSL, LGR4,
LHFPL2, LHPP, LILRB4, LIMS1, LIPE, LITAF, LLGL1, LMAN1, LMBR1, LMO3, LMO4, LMO7, LMTK3, LOC112694756, LONP1, LPGAT1, LPIN1, LRCH2, LRFN1, LRG1, LRMDA, LRP12, LRP3, LRP5, LRP6,
LRPAP1, LRRC1, LRRC23, LRRC32, LRRC41, LRRC49, LRRC4C, LRRC58, LRRC75B, LRRC8B, LRRTM4, LSM11, LSM14B, LTA4H, LTBP3, LTBP4, LUZP4, LYN, LYPLA1, LZTFL1, MAB21L1, MACC1, MACROD1, MAD2L1, MAFK,
MAGEF1, MAN1A1, MAN2A2, MANBA, MANEA, MAP1B, MAP2K1, MAP2K5, MAP2K7, MAP3K4, MAP3K8, MAP4K4, MAPK13, MAPK6, MAPK8, MAPK9, MAPRE3, MARCHF6, MARCHF9, MARCKS, MARK4, MAZ, MBD4, MBNL2, MBNL3,
MBOAT2, MCM7, MCMBP, MDFIC, MDK, MED12, MED26, MED30, MEGF9, MEI4, MEIS2, MELTF, MERTK, METRN, METTL16, METTL9, MEX3D, MFGE8, MFHAS1, MGAT4B, MICAL3, MID1IP1, MIDEAS, MIMS1, MIOS,
MKI67, MKRN1, MLEC, MLLT3, MLPH, MLXIP, MMAB, MOB2, MOGAT1, MORF4L2, MPST, MPZ, MRFAP1, MROH6, MRPL36, MRPS26, MSL1, MSL2, MSL3, MSRB1, MSX1, MT2A, MTA1, MTA3, MTCH1,
MTCL2, MUC13, MXI1, MYADM, MYC, MYCBP2, MYDGF, MYG1, MYL6B, MYO3B, MYRF, MZB1, MZT1, MZT2A, MZT2B, NAAA, NAB1, NAB2, NACA, NACC2, NAMPT, NAP1L2, NAPRT, NATD1, NBAS,
NBDY, NBEA, NCALD, NCBP2, NCBP2AS2, NCF1, NCF2, NCK1, NCOA3, NCOR2, NCS1, NDRG2, NDST1, NDUFB4, NDUFC1, NEBL, NECTIN1, NEK2, NEK7, NELL1, NEURL2, NEURL3, NEUROG3, NEXMIF, NFATC1,
NFATC4, NFIX, NHERF1, NHERF2, NHSL3, NIBAN2, NINJ1, NIPSNAP1, NKD2, NLGN2, NLRP11, NLRP4, NLRP5, NLRX1, NMD3, NME3, NMT2, NNT, NOL4, NPM1, NPR2, NR1D2, NR1H2, NR2F6, NR3C1,
NR4A2, NRCAM, NRGN, NRROS, NRSN2, NRXN2, NSD2, NSG1, NSMF, NT5C3B, NT5DC2, NT5M, NTN1, NUBP2, NUCB2, NUCKS1, NUDT19, NUF2, NUSAP1, OAF, OAT, OGFRL1, OLFML2A, OPTN, OR2V1,
OR51B5, ORAI3, OS9, OSBP, OSBP2, OSBPL8, OSER1, OSTC, OTOGL, OTUD1, OXR1, P2RX4, P2RY8, P4HA1, P4HA2, P4HB, PACSIN3, PADI2, PAIP2, PAIP2B, PALM2AKAP2, PANX2, PAPOLG, PARD3, PARL,
PBK, PBX3, PBXIP1, PCBD1, PCBP2, PCBP4, PCDHA4, PCDHB16, PCDHGB2, PCGF2, PCGF5, PCIF1, PCK2, PCLAF, PCNP, PCYOX1, PDCD1, PDCD10, PDE4A, PDGFRB, PDIA5, PDLIM7, PDPK1, PDZD8, PEAK1,
PELI1, PELI2, PELI3, PELO, PER1, PEX13, PEX2, PEX5, PEX5L, PEX6, PFDN5, PFKFB3, PFKFB4, PFN2, PGAM4, PGF, PGK1, PGM1, PGPEP1, PHACTR1, PHC1, PHC3, PHF1, PHF10, PHF13,
PHF2, PHF3, PHGDH, PHYHD1, PIGR, PIGU, PIK3AP1, PIK3CA, PIK3R6, PIM2, PIM3, PIMREG, PITPNC1, PITPNM1, PJA2, PKD1, PKN2, PKN3, PKP4, PLA1A, PLCB1, PLCL1, PLCL2, PLCXD1, PLEKHA2,
PLEKHB1, PLEKHG3, PLEKHG5, PLK1, PLOD2, PLOD3, PLPP5, PLS3, PLXNA1, PLXND1, PM20D1, PMAIP1, PMM1, PMPCB, PNPLA2, PNRC1, POC1B, POF1B, POLK, POLR1D, POLR2C, POLR2M, PON2, POU2AF3, POU2F2,
PPA1, PPFIA4, PPFIBP2, PPM1A, PPM1H, PPP1R13L, PPP1R2, PPP1R26, PPP2R2A, PPP2R5B, PPP2R5C, PPP2R5D, PPP4R3C, PPTC7, PRC1, PRDX4, PRDX5, PRIM1, PRKAB2, PRKAR1B, PRKCA, PRKCB, PRKCSH, PRKCZ, PRKG1,
PRKX, PRNP, PRPF38B, PRPS2, PRR11, PRR20E, PRR5, PRR7, PRRX1, PRXL2A, PSIP1, PSTPIP1, PSTPIP2, PTEN, PTGES3, PTK7, PTMA, PTP4A3, PTPN11, PTPRC, PTPRF, PTPRJ, PTPRS, PTPRU, PTTG1,
PUM2, PWWP2B, PWWP3B, PXDN, PXK, PYCR1, PYGL, QPRT, QSER1, R3HDM2, RAB11FIP4, RAB21, RAB27A, RAB34, RAB36, RAB40B, RAB5B, RAB7A, RABEP1, RABL3, RACGAP1, RAD21, RALA, RALB, RAP1B,
RAP2B, RAPGEF2, RASA2, RASA3, RASA4, RASA4B, RASGRP2, RASSF3, RASSF4, RB1CC1, RBFOX1, RBM15, RBM27, RBM7, RBMS2, RBMX, RBPJ, RCAN2, RECK, REL, RELA, REPS1, RERE, RFX2, RFX3,
RFX7, RGS3, RGS9BP, RHOA, RHOBTB3, RHOV, RHPN1, RIC1, RIMKLA, RIPK2, RIPOR1, RIPOR2, RLF, RMI2, RMND5A, RMP64, RNF103, RNF103-CHMP3, RNF11, RNF13, RNF138, RNF144A, RNF145, RNF157, RNF169,
RNF19A, RNF208, RNF26, RNF38, RNF41, RNF43, RNF7, ROBO2, ROGDI, RORA, RPL21, RPL35A, RPL37A, RPL5, RPL9, RPS18, RPS21, RPS26, RPS29, RPS3A, RPS4X, RPS6KA5, RPS8, RRAS2, RRBP1,
RRM2, RSBN1, RSL24D1, RSRC1, RTL6, RUMY2, RUMY3, RUSF1, RXRB, RYK, S100A13, S100A6, S100A9, SALL2, SAMSN1, SAPCD2, SART3, SAT2, SAV1, SCAMP5, SCAPER, SCD, SCRN2, SDC1, SDCBP,
SDE2, SDHA, SEC11A, SEC13, SEC14L1, SEC23A, SEC24A, SEC62, SELENOF, SELENOM, SELENON, SELENOW, SELPLG, SEMA3F, SEMA4B, SEMA4D, SEMA4G, SEMA6D, SEMA7A, SENP5, SEPHS2, SEPTIN8, SERINC5, SERP1, SERPINB10,
SERPINH1, SERTAD2, SET, SETD2, SGO1, SGPP1, SGSH, SH3GLB1, SH3KBP1, SH3RF1, SHC1, SHCBP1, SHF, SHISA4, SHISAL2A, SHMT2, SHOC2, SIAE, SIAH1, SIAH2, SIK2, SIMC1, SINHCAF, SIRT2, SIX4,
SIX5, SKAP1, SKIL, SLAMF1, SLC12A3, SLC15A3, SLC15A4, SLC16A1, SLC16A3, SLC19A1, SLC19A2, SLC22A31, SLC23A1, SLC24A1, SLC25A21, SLC25A36, SLC25A6, SLC26A11, SLC2A3, SLC31A1, SLC35A5, SLC35G2, SLC37A1, SLC38A1, SLC39A10,
SLC39A8, SLC39A9, SLC41A1, SLC43A1, SLC44A1, SLC4A7, SLC66A3, SLC71A1, SLC75A1, SLC7A7, SLCO1B3, SLITRK5, SLU7, SLX1A, SMAD4, SMAP1, SMARCC2, SMC4, SMIM1, SMIM10L1, SMIM26, SMIM29, SMNDC1, SMOX, SMURF2,
SNTB1, SNX25, SNX4, SNX5, SOCS3, SOCS4, SOCS6, SORT1, SOS2, SOX12, SOX18, SOX4, SP4, SPAG4, SPAG9, SPARCL1, SPATA20, SPC24, SPEF2, SPIN4, SPINT2, SPIRE1, SPRED2, SPRY1, SPRY2,
SPTBN2, SREBF1, SRI, SRPK2, SSBP2, SSH2, SSR1, SSR3, SSTR3, SSX2B, ST3GAL5, ST6GAL1, ST6GALNAC4, STAC3, STAG2, STAT5B, STEAP2, STEAP3, STIL, STK11, STK17B, STK24, STK32A, STK32C, STN1,
STOM, STRADB, STX1B, SUCLG2, SUCO, SUN1, SUN2, SYN1, SYNE2, SYTL3, TACC3, TAF1D, TAF4B, TAPT1, TBC1D1, TBC1D16, TBC1D23, TBL1X, TBL2, TCAF1, TCAF2, TCEA1, TCEA2, TCF19, TCF20,
TCF7L1, TCF7L2, TCFL5, TCTN2, TDO2, TENM1, TENT4A, TES, TESK1, TESK2, TET3, TEX13D, TEX19, TFDP2, TFE3, TFG, TFRC, TGFB1I1, TGFBR1, TGFBR3, TGOLN2, THAP4, THNSL2, THOC3, THRA,
THY1, TIE1, TIFA, TIMM9, TIPARP, TLCD3A, TLE3, TLR6, TLR7, TLR8, TLR9, TM2D3, TMCC1, TMED10, TMED3, TMED4, TMED7, TMEM107, TMEM114, TMEM119, TMEM120A, TMEM123, TMEM134, TMEM145, TMEM167B,
TMEM170B, TMEM176A, TMEM176B, TMEM183A, TMEM231, TMEM258, TMEM263, TMEM38B, TMEM41A, TMEM42, TMEM59, TMEM8B, TMEM9, TMF1, TMOD1, TMSB10, TMSB15C, TMT1B, TMX4, TNFRSF13C, TNFSF12, TNFSF13, TNIK, TNK2, TNKS2,
TNPO2, TNRC6C, TNS1, TOM1L2, TOMM20, TOMM7, TOMM70, TOP1MT, TOP2A, TOP2B, TOR4A, TP53I13, TPM4, TPRA1, TPRN, TPST1, TPX2, TRIB3, TRIM24, TRIM4, TRIM6-TRIM34, TRIM71, TRIO, TRIP6, TRIQK,
TROAP, TRPS1, TSC22D2, TSC22D3, TSHZ1, TSKU, TSPAN12, TSPAN14, TSPAN18, TSPAN3, TSPAN4, TSTD1, TTBK2, TTC3, TTC7B, TTK, TULP3, TUT4, TWSG1, TXLNB, TXNDC12, TXNIP, UAP1, UAP1L1, UBALD2,
UBE2C, UBE2E1, UBE2H, UBE2Q2, UBE2R2, UBL3, UBXN6, UBXN7, UCKL1, UFL1, UGCG, UIMC1, ULK1, ULK2, UNC119B, UNC13D, URM1, USH1G, USP1, USP13, USP25, USP3, USP30, UTS2, UTS2B,
UTS2R, VAMP5, VASH2, VAT1, VDAC2, VEGFA, VEGFB, VGLL4, VIRMA, VPS25, VPS37B, VPS54, VWA8, WASF2, WBP11, WDR13, WDR41, WDR45B, WDR54, WIPI1, WNT10A, WNT11, WT1, WWTR1, XIRP2,
YEATS2, YIPF2, YIPF5, YPEL2, YPEL3, YPEL5, ZBED1, ZBED6, ZBTB11, ZBTB20, ZBTB21, ZBTB38, ZBTB39, ZBTB44, ZBTB47, ZC3H7A, ZCCHC7, ZDHHC15, ZDHHC4, ZDHHC9, ZEB2, ZFAND2A, ZFAND5, ZFAT, ZFP36L1,
ZFP90, ZFX, ZFYVE1, ZFYVE28, ZG16B, ZGRF1, ZHX1, ZMAT3, ZNF100, ZNF12, ZNF148, ZNF160, ZNF197, ZNF208, ZNF217, ZNF219, ZNF292, ZNF318, ZNF322, ZNF358, ZNF385A, ZNF385C, ZNF395, ZNF396, ZNF410,
ZNF486, ZNF496, ZNF525, ZNF532, ZNF609, ZNF626, ZNF629, ZNF639, ZNF654, ZNF660, ZNF697, ZNF699, ZNF710, ZNF717, ZNF736, ZNF764, ZNF768, ZNF821, ZNF841, ZNF850, ZNF862, ZNF880, ZNF90, ZNF93, ZNHIT3,
ZNRF2, ZRANB1, ZXDB
